Set: CPC018 A375 6H-linomide-10.0
Species: Homo sapiens
Database: Enrichr library LINCS L1000 Chem Pert
Set type: genes differentially expressed after treatment with a drug or compound
Resource: https://clue.io/

Up-regulated or higher (15):
- RELB (RELB proto-oncogene, NF-kB subunit)
- QKI (QKI, KH domain containing RNA binding)
- USP15 (ubiquitin specific peptidase 15)
- HTR5A (5-hydroxytryptamine receptor 5A)
- NUDT21 (nudix hydrolase 21)
- ADAP1 (ArfGAP with dual PH domains 1)
- CLCNKB (chloride voltage-gated channel Kb)
- ARF6 (ARF GTPase 6)
- RBKS (ribokinase)
- ZNF821 (zinc finger protein 821)
- MCTP1 (multiple C2 and transmembrane domain containing 1)
- KCNH6 (potassium voltage-gated channel subfamily H member 6)
- TBC1D1 (TBC1 domain family member 1)
- ACSF2 (acyl-CoA synthetase family member 2)
- NR4A3 (nuclear receptor subfamily 4 group A member 3)

Down-regulated or lower (9):
AKR1C1, AP3S2, ATN1, CDC45, CDK1, CIB2, DNAH17, FMO2, GHITM
